# GPR176 knockdown 96h A375

Organism: Homo sapiens
Source: Enrichr library L1000 Kinase and GPCR Perturbations
Set type: genes differentially expressed after knockdown, knockout, mutation or overexpression of the named gene
Resource: https://clue.io/

Up-regulated or higher (300):
RPS6KC1, CLSTN2, ASMT, EIF4G2, IL33R, SLC39A2, NPR2, C2CD2L, GFPT1, GHR, H6PD, VPS11, ARFRP1, ALDOAP2, USP7, CHST10, EIF3A, DOCK6, POLG, VPS54, UBXN7, FXN, NEMF, OPRL1, VPS37B,
SMPD2, ITSN2, UBE2L3, MRPL19, DLX6, FOXP3, ARFGEF2, GLCE, HTR1E, GDF10, HOXC6, OSBPL10, GDAP1, MKRN3, B3GALT4, ZSWIM8, MATN1, HACD1, PRAME, TMPRSS5, GGCX, OSM, ZNF324B, VPS39, CLCC1,
ZMAT3, SNAP25, TMT1A, DHX57, BICRA, ZBTB40, APOBEC3F, DYNC2I1, CCDC134, YME1L1, SREK1, MATN4, RPUSD2, OCEL1, PEX11B, PLXNB1, HOXB6, CD22, OR7C1, PTGDS, C7, KCTD17, ATP8B3, MAPK8IP3, LUZP4,
IFNA21, CLCN4, ALG13, LOC79999, JAK3, SNHG32, RPS6, ATRX, TRPV5, SLC25A30, SIGLEC8, IL36R, SIRPB1, ULBP1, LDHC, RIPOR1, TNK2, PHF8, RRP12, MAP1S, TCEAL1, FGF22, DLK1, ZNF274, SCUBE3,
PLEKHM1, VPS13D, ATP6V1F, AMPD2, ANKZF1, RPE, IL20RA, SUOX, TRIP12, CDC14A, AFDN, CLCN5, HAP1, BAHD1, TRPV6, WDR44, RGS12, DLG1, NOS3, DEFB4A, GP6, MOCS1, SORT1, SIX5, CDH5,
MAGEA4, CCL25, CRYBG2, RAB40A, LOC644450, KLHL36, GNPTAB, GOLGA2P5, ERCC4, AGAP2, VPS4A, TAF2, MGAT3, SCLY, SLC66A2, RIMS2, LMBR1L, USP6NL, SMG6, ABCC9, SLC22A3, UAP1L1, CD84, RAB11FIP3, EDA,
FAM20B, MYO9B, DDR2, SEMA6A, CCDC92, PHF24, NEURL1, HOXD9, MRC2, UCKL1, ADAM20, ADAMTS6, RARRES1, FAM66D, PLA2G15, C1QTNF1, TGFB2, PENK, CDH2, RERE, SLCO5A1, ROS1, MMP1, LBP, SLC2A4,
SWAP70, LRRK1, STK10, TIAM1, GAPVD1, ANKRD53, TBXT, ZNF160, PPP1R37, SRC, BTNL2, RANBP3, KIF1C, SULT4A1, PRKACA, IBA57, TSPAN8, VAV3, SLC45A2, CDC40, AKAP8, MYO5A, PHAF1, INPPL1, RFX5,
B4GALT7, ZC3H7B, ADCYAP1R1, DAGLA, WSCD2, KCNA4, EFR3B, CBARP, PRSS50, KLHL18, SYNGR3, PLEKHA1, ZMIZ2, RAPGEF3, STX7, ZNF623, CST4, LRRC31, GLI1, PIDD1, CLDN11, SPSB3, SPSB1, PAPOLB, ADGRG6,
ZNF75D, NKX2-8, MC5R, TOM1, KIF25-AS1, HNRNPA3P1, RANBP17, CCDC28A, NIN, NPFF, GUCA1B, UTY, SPEF1, ASIC1, C10orf88, RPL13, CYP7A1, CFAP44, SNAPC3, CRNN, CHST3, POPDC2, VPS4B, CP, MAP4K3,
FYN, TMPRSS4, ANGPTL8, FAM106A, ARPC2, CD5L, OR2B6, VPS50, PSMD10, IRS1, NEUROG2, KAZN, NGB, SH3TC1, CST8, HABP2, RS1, TBX1, DLG4, POU2F2, PTCH2, SIRT3, TRPV4, DLEC1, NCALD,
SMC6, SLCO1C1, SFRP5, SF3B5, TIGAR, NIPSNAP2, FGD1, TSHB, SERINC1, STN1, HLA-E, FAAP24, TCL1B, COLQ, TUBG2, ATG4B, FRS3, GABRG3, SLC22A1, KDM5A, LRRC36, KDSR, TP63, DEFB1, ZNF277

Down-regulated or lower (300):
A1CF ABCC8 ABHD3 ABL1 ADGRG3 AGAP1 AGL AGMAT AIDA ALDH1B1 ALOXE3 AP1G1 AP5S1 APH1A APOL6 ARPC4 ASB1 ASF1B ASIP ATP8B4 B9D1 BAIAP2 BDH1 BMP3 BPNT2
BSG C1orf56 C2CD3 C8A CA2 CA5B CA9 CACNA1G CAMK2A CARHSP1 CASP10 CASP2 CCDC70 CCNE1 CCNE2 CD302 CDC20 CDC7 CDK3 CDX1 CEBPB CELA3A CENPO CHAT CHRM2
CLDN9 CLEC2B CNOT1 CNOT2 CNOT7 COA7 COL8A1 COMMD4 COX11 CPE CPLANE2 CRABP1 CRABP2 CROCC CTBP2 CTSF CYFIP2 DDX18 DDX47 DDX6 DERL2 DIPK1A DISC1 DNAAF8 DNAJC3
DNASE1 DYNLT3 E2F1 ECH1 EGF EIF2B4 ELF1 EMC1 EPM2AIP1 EPN2 EPN3 EPOR ERVMER34-1 ETF1 EXOG EXOSC2 F13A1 F3 FAAP100 FABP4 FANCI FBXL18 FEN1 FFAR2 FKRP
FOXE3 FOXJ3 FRMD4B FXYD6 GDI2 GLMN GMEB1 GNA11 GPC4 GPNMB GPR12 GRIN1 GTPBP2 GUCA2B HAAO HDGF HEG1 HESX1 HFE HHLA1 HIPK3 HIRIP3 HLA-F-AS1 HOXB2 HOXB9
IFIT3 IGFBP5 IKZF4 IL22 ILRUN INTS14 IPO9 ITGAL ITGB4 KCNA3 KCNK5 KDM8 KIF11 KIR2DL2 KIR3DL1 KIR3DX1 KLRC4 KLRD1 LHCGR LMO3 LOC100131532 LOC400084 LYRM1 MAD2L1 MAN2C1
MAPK6 MAS1 MBD4 MCMBP MED27 MEOX2 MGAM MIS12 MMP25 MOCOS MON2 MRPL48 MSH6 MSX2 MTHFR MYO15B MYOD1 NAAA NCKIPSD NDST4 NDUFA13 NDUFC1 NEB NEUROD4 NKX2-5
NLGN4Y NOP10 NPY6RP NUDT18 NXPH3 OTULINL PANX1 PATZ1 PAX7 PCBP1 PCDH12 PCSK6 PDE6B PDK1 PEG10 PGAP2 PHF10 PKP3 PLEKHA5 PLOD3 PMS2P5 POGLUT2 POGZ PPIEL PPP5C
PRDX6 PRKAR2A PRPH PRPH2 PRPSAP2 PRSS53 PSD4 PSMC3 PSMD1 PTBP3 PTMS PUF60 PXDN PYCR1 RAB11B RAB17 RAD51AP1 RAP2A RBM3 RCAN2 RECQL RESF1 RFWD3 RFXANK RGS19
RIF1 RNASEH2A RNF128 RNF41 RPS13 RPS2 RPS29 RTN2 RUFY3 SACK1E SARS1 SBSPON SCGB2A1 SEC24B SEC24D SH2D3A SHLD2 SLC14A2 SLC22A14 SLC22A6 SLC25A20 SLC28A1 SLC2A1 SLC7A9 SMC3
SMURF2 SNTB2 SNX10 SNX17 SPATA20 SPINT1 SSB STON1 STUB1 TADA2A TAPT1 TBC1D13 TCF7L2 TEP1 TES TLCD3A TMEM176B TMEM238L TMSB10 TNFRSF10C TNMD TOM1L2 TRA2B TRIM15 TRIM2
TRIM21 TRIP13 TRMT5 TSPY1 TUBA4B UCP3 UGT8 VDAC3 VPS35L WASL WDR25 XPNPEP2 XYLB YJU2B ZFP64 ZFPL1 ZNF14 ZNF34 ZNF35 ZNF395 ZNF639 ZNF668 ZNF669 ZNF76 ZWILCH
